# RUNX2 (DataSet_03_416)

Organism: Homo sapiens
Source: KnockTF
Method: differential expression after knockdown or knockout of a transcription factor or cofactor; direction is not given

Most changed genes, in the source's order (500):
KCNE3, SLC40A1, LILRB2, SCARNA7, RNF217, GRIK4, ARMCX2, GP5, IFT81, CSF3R, CTTN, MAST1, GPR84, ACBD7, LHFPL2, BCAR1, AGAP4, ZSCAN18, CCDC144A, SERPING1, CHIT1, TMSB15B, GCSH, TIFAB, CIMAP1B,
CD101, MT1G, WASF1, RASD2, SLC18A2, GRB7, DSE, C16orf46, GNAZ, LRRK1, LRG1, FPR3, TRIM54, SIGLEC15, B3GAT1, BIK, ZNF165, HBA2, L1TD1, ACOXL, OR2W3, TTC21A, ARHGAP24, PROCR, HK3,
TRO, SNORD99, FAM53A, ATG9B, CARD9, CAPS2, PRSS33, ADAMTSL5, ANKRD23, SPEG, FOXD1, RCN3, CSF1R, CR1, AFAP1L1, HLA-DOA, PRICKLE1, MSRB3, IFI44L, TGM1, TUBB2A, CCL3L3, IGSF3, WASH2P, TWIST1,
LRRC37A3, HSPB6, SLC24A3, LY9, EPN2, ROBO1, TAGLN3, SUN3, ZNF462, ATP12A, SLC9A5, LILRB1, PDGFC, OPLAH, HOXA3, HBG2, MYO7A, TLE2, L3MBTL1, CD14, MT1H, LHX9, FAM171A1, CCDC81, HSBP1L1,
FBF1, TBX18, RPRML, ST14, C1QTNF3, GNAI1, LTBR, NBPF10, SPDYA, ZNF703, ANKRD16, CALCB, ARHGAP32, SPESP1, OMG, PGLYRP1, ZNF667, IFI27, SECTM1, FNDC4, CPA3, MECOM, DUOX1, ALOX15B, LRP1,
PLXNB1, GLI1, SCML2, TMEM144, C1QC, ROR1, DDR2, XIRP1, FZD3, SNORD17, ZBTB8A, RAB20, IRX3, LRRC46, VWDE, TMEM176B, MYO1D, MOV10L1, MAFB, BBS5, PAPSS2, CDHR1, CAMP, PLA2G5, RWDD3,
AMIGO1, BCL2L15, FCRLA, PBX1, PM20D1, IL1R2, RPL21P44, IRGM, ABCB4, FZD1, AMOTL1, SALL4, DAPK2, MT1E, ITGA1, NPM2, TFPI, CLEC5A, CDA, RIN2, CCR3, LAMC1, UBXN11, BBS1, ABCG2,
SLC37A2, IFI44, MIR16-2, CRMP1, KIF13A, HLA-DQB2, MDGA1, HOXA4, NRG1, RNF208, DRC12, TMEM117, PRSS27, EDC4, ZNF556, SCARF2, RPS4Y1, UST, EPHA1, SUSD3, SPP1, DNASE1L3, AKAP3, POU4F1, KISS1R,
RFPL1S, GPR63, DYNC2H1, TLX3, EID3, C8G, HSD11B1L, MT1L, CSAD, C1QA, SLC17A7, EFNA3, ALG1L2, DNAH1, TCEA3, NBPF14, TRIM46, MTX1, FCGR3B, ITIH4, GRAMD1C, HS3ST1, CATSPER3, CDC26, SNX32,
SLC2A14, TEX21P, ACSBG1, PSMB10, COL23A1, NEURL2, ADHFE1, PRSS23, RGL1, POLD4, CYB561, GSTM3, TNNC2, SCN9A, CALCRL, CKAP4, FPR1, MANEAL, CORIN, C20orf144, ICAM4, ZNF789, FMO5, CST6, OBSCN,
BOK, MIR320D1, SLC7A7, GAS6, HOXB5, CELSR1, BACE1, TMEM176A, MYO15B, ALPI, TTC23, LTBP2, SLC25A4, GSTM1, KLHL3, BTK, TXNRD3, LYNX1, VTRNA1-1, IL17RD, RIC3, PIWIL4, RND1, KRT8, ALDH2,
RAB26, DYNLRB2, TRPV3, SLC4A1, ATP8B1, CELF5, TSSK6, OXT, ZDHHC15, PPP1R9A, MB, CCL4L2, POMC, RIMKLB, TMC4, CSF1, NXN, TIGD3, TGFBI, SLC27A6, AARSD1, PID1, DEPDC4, TLR5, MAP1A,
CCL2, KRTCAP2, GATM, FLT3LG, TTC28, ZNF382, CA8, SLC44A5, ZNF286B, TMSB15A, RAB9B, EMP1, NCR2, SIRPB1, S100A2, RGS16, FNBP1L, POLR2J2, GBGT1, MMRN2, ZNF229, MPEG1, SIGLEC6, SPOCK2, PPP1R3B,
CTSK, MLF1, DIXDC1, SIRPA, PAX8, CXCR6, FAM174B, COL11A2, TMEM121, ANPEP, B3GNT8, FPR2, PHLDB1, SYT2, GREB1, PHLDA2, MS4A7, RDH16, KIFC3, ITGA2, GUSBP1, VSIG4, EML6, B4GALNT1, ASPRV1,
RELL2, ZFR2, FHL2, ARHGAP6, GBP7, SPON2, FGD4, CYP26A1, CYP1B1, TFAP2E, PPIAL4G, IL10, LBX2, ITIH3, DCBLD2, FGFR3, MYO10, DOCK4, MYOF, PSD, INSC, RAG1, IQCH, VMO1, CLDN7,
YBX2, ANKRD13B, SAMD14, CYGB, FGF22, ANGPTL4, C20orf203, BCAS1, SUSD2, USP44, CLNK, NTRK1, TUBB2B, GDF15, ADRB1, CDH17, TMEM25, SRGAP3, DNHD1, NFAM1, PLA2G2C, PLXNA1, GPNMB, ABCG1, CD163,
VCAN, ACVR1C, MAP1B, HSD17B7P2, MAP3K6, COL11A1, HRH1, MS4A1, ASB2, HOXA11, SPAG8, CMTM2, PPM1J, CDNF, ETV2, CHODL, CSF2RB, PDGFD, KCNJ14, ZNF594, ZNF34, LRP1B, HLA-L, SLC29A4, ARHGEF5,
ADAMTS15, STAP2, AP1M2, ZSWIM1, AGBL3, P2RX1, CYTL1, TRMT61A, PFKFB2, LOXL3, MSMP, CD4, TCEAL1, RBPMS2, PCBP3, GNG12, GCNT2, MBOAT1, SARDH, EXPH5, TLR8, ATF3, SPMIP4, KLHDC8B, APOC1,
GPR83, GZMM, CNFN, ARL17B, VEGFA, TMEM231, INHBA, NPTX1, RAPGEF3, EMID1, EIF3L, ZNF215, PALLD, FBXL16, FCGRT, FAM9C, LILRA5, CCL5, EFHB, ASCL2, NHSL1, SLC8A1, SLAMF8, STK36, SLC25A34,
LDLRAD2, NBPF9, TUFT1, C2CD4D, BGLAP, ELF3, XCR1, AMT, MAP6D1, PITX2, PRSS16, C7orf57, BAIAP2L1, TNFRSF10C, CUZD1, MRPL23, UCP3, DDX47, MUCL1, SERPINF2, RASD1, GJC1, LRRC37A2, LMTK1, SLC4A11
